Organism: Homo sapiens
Source: Harmonizome dataset CM4AI KOLF21J CRISPRi Gene Perturbation Atlas
Set type: gene perturbation
Association: gene-gene perturbation associations by differential expression of gene A following perturbation of gene B
Measurement: gene expression by RNA-seq

Increased expression (240):
MYBPHL, ZNF467, HGS, NRAP, C8orf48, GJB4, FOXR1, AIFM3, MTTP, DPYD, GDNF, TNNI1, SLC35G5, PRSS41, ZNF503, CDH5, SCGN, SLC26A4, SLC26A1, SERPINA12, CELF3, CD200R1L, PRICKLE4, PDIA2, ADH1B,
SLC23A3, MISP, LRRC63, HBB, AVP, MYO16, OR4D9, HMX3, CRYAA, CHRNB3, CDRT15, SPINK13, OR1D2, TTLL8, GFI1, ADGB, BIRC7, OR13C3, GNAO1, GLRA3, SPP2, RGPD4, ERLN, CD69, IL18R1,
LIPT2-AS1, MYH4, MYH6, MYH1, RD3, ELOVL3, SMLR1, TBC1D3B, TMPRSS7, TREX2, FOXC1, CLDN16, ST6GALNAC2, ROPN1B, DEFB109B, C8orf90, RHEX, GARIN1A, CFAP157, TCIM, H2AL3, TLE7, SLC7A13, NFIA, ABCA8,
LTB, CCR6, AMBP, TNFRSF18, ERVFRD-1, EDAR, PANX3, TUBA3D, TUBA3E, RHOXF2, SYCP2, GOLGA6L4, CALCA, MSX2, PCDHGC4, GDF7, PLEK2, FAM131C, PTH, CREB3L3, SLAMF1, SH3TC2, SLC45A2, TLR7, PLVAP,
KRTAP5-9, UBQLNL, KISS1, PDCD1, PRSS54, PRSS51, ACSM4, HUS1B, P2RX2, C8orf89, GH1, FGF16, GLT6D1, AQP1, PRPH, PRAP1, DUOXA1, SLC28A1, CHI3L2, VWA7, PLA2G4D, ADGRA1, ZNF541, CXCR6, KCNA6,
C11orf16, SLC6A12, RFPL1, IL36R, TRIM55, KCNK9, C22orf42, FOXE1, TMEM132E, MUC13, LYL1, PCDHGB4, ITGA11, CD226, NLRP1, NLRP3, NLRP9, CASQ1, MGP, CSHL1, FXYD3, CD68, NR2F2, RNASE9, HRG,
FAM81B, TEX26, VMO1, PHOX2A, BCL2A1, NLRP5, POU4F1, TGM5, GFRAL, TTC36, ANXA1, SLC4A1, LY96, A1CF, SOSTDC1, OCM, GCGR, LY6G6D, HOXA9, PPP1R42, BTBD18, SBNO2, CLDN23, RGL4, DDX54,
PRRC2A, RUMY4, SUSD5, SEZ6L2, SH2D7, SYT2, ARL8A, ARHGEF7, MIA2, PGAP4, RNF41, HMGB2, LRRC37A3, NAPSA, LOX, KIAA1217, MAP3K3, OLFML2A, DRG1, PHACTR2, RMND5B, RASD2, LRRC8C, IPO9, NEBL,
PCMT1, EFCC1, HIGD1C, CCDC17, ACTR3B, PRRT1B, DKK2, FGF4, CIITA, POU3F4, MESP1, CERS3, NIPSNAP3B, LRRN4CL, MBLAC1, NSMF, LAD1, R3HDM2, SLC12A7, PSMD10, AGBL5, DCBLD2, GOLPH3L, ABCA2, SGK1,
MRPL39, GNG4, FAM168A, ENAH, SMARCB1, CPT2, OSBPL7, HSPG2, EIF2AK1, IQGAP3, ZC3HAV1L, COMMD3, LMTK3, KLHL25, APTX

Decreased expression (92):
WAS, COX7A1, MYF6, P2RY8, NPAP1, CPZ, HSPB2, STMND1, TNFAIP6, TICAM1, AMDHD1, LKAAEAR1, SH3RF2, OR52A1, RUMY1, THPO, SYT15, MPPED1, C20orf144, TMPRSS3, SIM1, CLDN14, SLC22A8, RPA4, CBX8,
RASA4, GLRX3, MUC19, NRG4, CYSTM1, CRYBG1, CENPU, ZNF620, MINK1, MSRB3, WFDC10B, SCX, ERMARD, GRM4, RPRM, GMPS, GNL3, RGS22, NKX3-1, PRR19, DNMT3A, SLC38A5, DRD4, MESP2, PSD4,
MRC2, LMO2, COPS2, BMPR1A, SUMF2, OPN3, MUC4, EFHC1, AHNAK, SLC47A2, ATP6V1F, GLRX5, AKR1A1, OCA2, NELL2, PGBD4, CCDC62, ZC3H10, ZNFX1, SLC24A2, GSPT2, ARAP1, PBX3, HINT3, TMEM92,
RRP36, BIRC5, TBL1XR1, RUVBL1, SARAF, ZDHHC22, LATS1, INPP1, HTRA2, CBLL1, NDUFB5, DHX9, RAB2B, NEK11, C19orf53, KCNG3, BMP6

Set: TBL2
transducin (beta)-like 2. This gene encodes a member of the beta-transducin protein family. Most proteins of the beta-transducin family are involved in regulatory functions. This protein is possibly involved in some intracellular signaling pathway. This gene is deleted in Williams-Beuren syndrome, a developmental disorder caused by deletion of multiple genes at 7q11.23. [provided by RefSeq, Jul 2008] (NCBI Entrez Gene Database, 26608)
